Organism: Homo sapiens
Source: Enrichr library LINCS L1000 Chem Pert
Set type: genes differentially expressed after treatment with a drug or compound
Resource: https://clue.io/

Up-regulated or higher (11):
ADH5, ASGR2, ATXN7L1, CBX8, CHRNG, CRY2, CYP1A1, DCUN1D4, DNAH3, EBP, FLNA

Down-regulated or lower (27):
LRCH1 BEX4 POLB KCND3 PTPRC KDM3A DUT TM4SF1 HUS1 PIGF AMDHD2 ALG12 LOX WDR7 RTN3 B9D2 PRKCI PPIA PNLIPRP2 HUNK PPFIBP2 ANK2 NRIP3 ID4 ITPR1
CLCNKB CEP104

Set: CPC008 HT29 6H-kuc104131 kuc104131n-10.0
